# Ksr2 knockout mouse GSE17923 sample 2043

Organism: Mus musculus
Source: Enrichr library Gene Perturbations from GEO
Set type: genes differentially expressed after knockdown, knockout, mutation or overexpression of the named gene
Resource: http://www.ncbi.nlm.nih.gov/geo/

Up-regulated or higher (338):
1200015M12Rik, 1200016E24RIK, 3930401B19Rik, 5430421B17, Abhd12, Acsl5, Acta1, Acta2, Actb, Actg1, Actn4, Actr3, Adam8, Adam9, Adamts5, Adgre1, Akr1a1, Akr1b1, Akr1b8, Alox5ap, Angptl4, Anxa1, Anxa2, Anxa5, Anxa6,
Apoe, Apol6, App, Arhgdia, Arhgdib, Arpc1b, Arpc2, Arpc3, Atf5, Atp6v0c, Atp6v0d1, Atp6v0d2, Atp6v0e, Atp6v1a, Atp6v1c1, Bcap31, Bgn, Blnk, Blvra, C1qa, C1qb, C1qc, C2, C4b, Calm1,
Calm2, Calr, Calu, Capg, Capns1, Cav1, Cavin1, Cavin2, Cavin3, Ccl2, Ccl6, Ccl8, Ccl9, Cd68, Cd74, Cdc42ep1, Cdkn1a, Cdr2, Cela1, Cfl1, Cidec, Ckb, Clec4d, Clec7a, Clic4,
Cnn2, Col1a2, Col3a1, Col4a1, Col4a2, Col5a3, Col6a1, Col6a2, Col6a3, Comt, Coro1a, Creg1, Crip1, Crip2, Cryab, Csf1r, Cst3, Cstb, Ctsb, Ctsd, Ctsk, Ctsl, Ctss, Ctsz, Cyb5b,
Cyb5r3, Cyba, Dctn2, Ddb1, Ddx3x, Degs1, Dgat2, Dstn, Dynlt1a, E430024C06RIK, Efhd2, Lbp, Eif4a1, Eif4g1, Eif5a, Emp3, Ephx1, Fabp5, Fads3, Fcer1g, Fgf13, Fhl1, Flna, Fstl1, Fth1,
Ftl1, Fzd4, Gabarap, Gapdh, Gask1b, Gltp, Gm12481, Gm12508, Gm16374, GM19420, GM20253, GM3601, Gm5805, Gm6788, Gm9790, Gnb2, Gpnmb, Gpx1, Grina, Grn, H2ac23, H2bc13, H2bc4, Hba-a2, Hbb-b1,
Hexa, Higd2a, Hmgcs1, Hp, Hprt1, Hsp90ab1, Hspa5, Hspa8, Hspb1, Htra1, Dap, Ifi30, Ifitm2, Ifrd1, Igfbp6, Ighm, Ilk, Itgax, Itgb2, Itih5, Itm2c, Jpt2, Jtb, Kdelr1, Lamp1,
Larp4b, Lep, Lgals1, Lgals3, Lgmn, Lilrb4a, Lipa, Lipe, LOC100503055, LOC100504949, Lpgat1, Lpl, Lrg1, Ltc4s, Lyz1, Lyz2, Manf, Map1lc3a, Map7d1, Mdfic, Mest, Mfge8, Mgat4b, Mgll, Mgp,
Mmd, Mmp12, Morf4l2, Mpeg1, Mt2, Mtarc1, Psap, Mxra8, Mycbp2, Myl12a, Myl6, Nedd8, Nme2, Nnmt, Npr3, Nptn, Oaz1, Oxtr, P4hb, Paqr9, Pcna, Pcolce, Pcolce2, Pde2a, Pea15a,
Pf4, Pgd, Phlda3, Piezo1, Pisd-ps1, Pld3, Plin2, Plin4, Pltp, Postn, Ppp1ca, Ppp2r5a, Prdx1, Prdx5, Prelp, Prkar2b, Prr13, Prr32, Prxl2b, Ptgr1, Ptp4a2, Tns1, Rab29, Rabac1, Rap1b,
Rarres2, Rbm28, Rbm3, Rbms1, Reep5, Rexo2, Rgs1, Rhoc, Rnf11, Rnf128, Rnh1, Rpl13a, Rpl18, Rpl23a, Rpl27a, Rpl35, Rpl8, Rps10, Rps14, Rps16-ps2, Rps27a, Rps28, Rps8, S100a11, S100a4,
S100a6, S100a8, Saa3, Cd36, Selenow, Septin9, Serpina3n, Serpinb6a, Serpinb6b, Serpine2, Serpinf1, Serping1, Serpinh1, Sfrp5, Spp1, Sh3bgrl3, Shisa5, Slc48a1, Slpi, Sncg, Snx17, Sparc, Sparcl1, Spcs1, Sptan1,
Sptbn1, Sqstm1, Srgn, Srsf5, Sycp3, Tagln, Tax1bp3, Tgm2, Timp4, Tmem120a, Tmem165, Tmem182, Tmem45b, Tmsb10, Tmsb4x, Tnxb, Lcp1, Tph2, Tpi1, Tpm4, Trarg1, Trp53inp2, Tspan17, Tuba1a, Tuba1b,
Tubb2a, Tubb5, Tyrobp, Ubc, Ubd, Ucp2, Upk3b, Uqcc5, Vcp, Vgll3, Vim, Wfdc17, Ywhae

Down-regulated or lower (261):
Abca8a, Acaca, Acad11, Acadm, Acadsb, Acat1, Acly, Aco2, Acp5, Acss2, Adh1, Adhfe1, Adig, Adipoq, Adrb3, Agmo, Agpat2, Agt, Akr1b7, Aldh1a7, Aldh6a1, Amy1, Anapc13, Apcdd1, Apoo,
Art3, Arxes2, Asns, Atp5f1a, Atp5f1b, Atp5f1c, Atp5f1e, Atp5mc3, Atp5me, Atp5mf, Atp5mj, Atp5mk, Atp5pb, Atp5pd, Atp5pf, Atp5po, AY036118, Bag1, Bnip3, C1qbp, Ca3, Ca5b, Cat, Ccdc80, Cdkn2c,
Cdo1, Cept1, Ces1d, Ces1f, Cfd, Chchd10, Chchd2, Chpt1, Chst1, Cmbl, Cox4i1, Cox5b, Cox6a1, Cox6b1, Cox6c, Cox7a2, Cox8a, Cox8b, Coxfa4, Crisp1, Csad, Scp2, Cyb5a, Cyc1, Cyp2e1,
Cyp2f2, Ddt, Derl1, Dnajc15, Dpt, Ech1, Echdc1, Echs1, Eci1, Eci3, Eef1a1, Eif4a2, Eif4ebp1, Elovl6, Enpep, Ephx2, Etfa, Etfb, Fasn, Fcna, Fdx1, Fh1, Fmo1, Fnta, Gatd3a,
Gbe1, Ghr, Ginm1, Glb1l2, Glul, Cycs, Gm10221, Gm12191, Gm13363, Gm4076, Gnai1, Gpx3, Gsn, Gsta3, Gsta4, Gstp1, Gstt1, Gvin1, H2-Q10, Hadh, Heph, Hibadh, Hibch, Higd1c, Hnmt,
Hsd11b1, Hsd17b10, Hspd1, Hspe1, Idh3b, Idh3g, Ifi211, Ifi27, Ifi27l2a, Immp1l, Inmt, Irs1, Ivd, Ldha, LOC100048552, LOC100048884, LOC100503721, LOC630855, Lpin1, Lrrc58, Ly6a, Maob, Mccc1, Mdh1, Mdh2,
Mgst1, Mgst3, Mknk2, Mogat1, Mpc1, Mpc2, Mrpl39, Mrps16, Mrps18c, Mrps21, Mtln, Mup10, Mup7, Naca, Ndufa1, Ndufa12, Ndufa13, Ndufa2, Ndufa3, Ndufa5, Ndufa6, Ndufa7, Ndufa9, Ndufb10, Ndufb11,
Ndufb4, Ndufb5, Ndufb6, Ndufb8, Ndufb9, Ndufc1, Ndufc2, Ndufs1, Ndufs2, Ndufs3, Ndufs7, Ndufv2, Ndufv3, Nop10, Ogn, Pck1, Pcx, Pde3b, Pdha1, Pdhb, Penk, Pgrmc1, Phgdh, Phyh, Pigp,
Plaat3, Pnp, Rbp4, Polr2l, Pon3, Ppa1, Pparg, Ppp1r1a, Ppp1r3b, Prdx3, Prxl2a, Pxmp2, Pygb, Pygl, Pyurf, Retn, Retnla, Rgcc, Rnase4, Rpl32, Rpl34, Rpl36a, Rpl7a, Rplp1, Rps24,
Rps27rt, Rps3a1, Rps7, S100a1, Scara5, Scd1, Sdha, Sdhb, Sfxn1, Sh3bgrl, Sik2, Slc25a1, Slc25a5, Sod1, Sqor, Srebf1, Suclg1, Sult1a1, Me1, Thbd, Thrsp, Timm8b, Tkt, Tma7, Tmt1a,
Trappc6b, Trf, Tspo, Uba52, Uqcr11, Uqcrb, Uqcrc2, Uqcrfs1, Uqcrh, Wfdc18, Ybx3

Study: GSE17923
